# BRD-A60784279_-666_MCF7_6.0_h_10.0_um

Organism: Homo sapiens
Source: Harmonizome dataset LINCS L1000 CMAP Signatures of Differentially Expressed Genes for Small Molecules
Set type: small molecule perturbation
Association: gene-small molecule associations by differential expression of gene following small molecule perturbation
Measurement: gene expression by L1000 assay

Increased expression (37):
1060P11.3, CALR, CBS, CD24, CD9, CITED2, CKAP4, CLDN3, CYP1B1, DDIT4, DDX3Y, DUSP1, ENAH, FADS1, FADS2, FASN, IGFBP7, IGHD, IGHM, IGL, INSIG1, KDM5D, LDOC1, LIMCH1, MAPKAPK5,
MICAL2, MTA1, PPL, PRDX2, RNF167, S100A9, SLC5A3, STX1A, TIPARP, TNC, VCAN, YWHAE

Decreased expression (34):
- ACTA2 (actin alpha 2, smooth muscle)
- AGR2 (anterior gradient 2, protein disulphide isomerase family member)
- AKAP12 (A-kinase anchoring protein 12)
- ANXA1 (annexin A1)
- CD3D (CD3 delta subunit of T-cell receptor complex)
- COX6B1 (cytochrome c oxidase subunit 6B1)
- ETNK1 (ethanolamine kinase 1)
- FABP5 (fatty acid binding protein 5)
- GALC (galactosylceramidase)
- GATM (glycine amidinotransferase)
- GNAQ (G protein subunit alpha q)
- GPNMB (glycoprotein nmb)
- HEY1 (hes related family bHLH transcription factor with YRPW motif 1)
- HOXC6 (homeobox C6)
- IFI27 (interferon alpha inducible protein 27)
- IFIT1 (interferon induced protein with tetratricopeptide repeats 1)
- ISG15 (ISG15 ubiquitin like modifier)
- LGALS1 (galectin 1)
- LYZ (lysozyme)
- MRPS12 (mitochondrial ribosomal protein S12)
- MRPS16 (mitochondrial ribosomal protein S16)
- MUC5AC (mucin 5AC, oligomeric mucus/gel-forming)
- MYCN (MYCN proto-oncogene, bHLH transcription factor)
- MYRF (myelin regulatory factor)
- PBLD (phenazine biosynthesis like protein domain containing)
- POLR2I (RNA polymerase II subunit I)
- PRAME (PRAME nuclear receptor transcriptional regulator)
- PRDX4 (peroxiredoxin 4)
- PTGDS (prostaglandin D2 synthase)
- SLC4A4 (solute carrier family 4 member 4)
- SRPX (sushi repeat containing protein X-linked)
- TRAPPC2L (trafficking protein particle complex subunit 2L)
- TYRP1 (tyrosinase related protein 1)
- ZNF593 (zinc finger protein 593)
